Gene set: PF-06260933_HCT15
Species: Homo sapiens
Database: Harmonizome dataset Tahoe Therapeutics Tahoe 100M Perturbation Atlas
Description: PF-06260933 perturbation in HCT15 cell line (Tahoe Therapeutics)
Set type: drug perturbation
Association: gene-drug perturbation associations by differential expression of gene following drug perturbation
Measurement: gene expression by RNA-seq

Increased expression (100):
- HSP90AA1 (heat shock protein 90 alpha family class A member 1)
- EEF2 (eukaryotic translation elongation factor 2)
- KRT18 (keratin 18)
- FAT1 (FAT atypical cadherin 1)
- FTL (ferritin light chain)
- HSP90AB1 (heat shock protein 90 alpha family class B member 1)
- RPS3 (ribosomal protein S3)
- RPS8 (ribosomal protein S8)
- GAPDH (glyceraldehyde-3-phosphate dehydrogenase)
- LDHA (lactate dehydrogenase A)
- VEGFA (vascular endothelial growth factor A)
- TMSB10 (thymosin beta 10)
- PABPC1 (poly(A) binding protein cytoplasmic 1)
- HSPA8 (heat shock protein family A (Hsp70) member 8)
- ENO1 (enolase 1)
- TPT1 (tumor protein, translationally-controlled 1)
- EEF1A1 (eukaryotic translation elongation factor 1 alpha 1)
- MYH9 (myosin heavy chain 9)
- RPS6 (ribosomal protein S6)
- PTMA (prothymosin alpha)
- RACK1 (receptor for activated C kinase 1)
- MT2A (metallothionein 2A)
- PRRC2C (proline rich coiled-coil 2C)
- MACF1 (microtubule actin crosslinking factor 1)
- PKM (pyruvate kinase M1/2)
- SLC2A3 (solute carrier family 2 member 3)
- HSP90B1 (heat shock protein 90 beta family member 1)
- RPS12 (ribosomal protein S12)
- HLA-B (major histocompatibility complex, class I, B)
- GBE1 (1,4-alpha-glucan branching enzyme 1)
- BRD2 (bromodomain containing 2)
- RPS19 (ribosomal protein S19)
- RPL26 (ribosomal protein L26)
- ITGB1 (integrin subunit beta 1)
- SRRM2 (serine/arginine repetitive matrix 2)
- KTN1 (kinectin 1)
- SET (SET nuclear proto-oncogene)
- TRIO (trio Rho guanine nucleotide exchange factor)
- DST (dystonin)
- ZMIZ1 (zinc finger MIZ-type containing 1)
- PLEC (plectin)
- EIF4G2 (eukaryotic translation initiation factor 4 gamma 2)
- RPL23 (ribosomal protein L23)
- RPL36 (ribosomal protein L36)
- ANXA2 (annexin A2)
- NDRG1 (N-myc downstream regulated 1)
- TPM3 (tropomyosin 3)
- RPLP2 (ribosomal protein lateral stalk subunit P2)
- MIDN (midnolin)
- PTPRF (protein tyrosine phosphatase receptor type F)
- GPC5 (glypican 5)
- ARRDC3 (arrestin domain containing 3)
- RPL18 (ribosomal protein L18)
- MPRIP (myosin phosphatase Rho interacting protein)
- CALM1 (calmodulin 1)
- RPL37A (ribosomal protein L37a)
- EIF4G1 (eukaryotic translation initiation factor 4 gamma 1)
- RPS17 (ribosomal protein S17)
- JUN (Jun proto-oncogene, AP-1 transcription factor subunit)
- ACTG1 (actin gamma 1)
- AKAP12 (A-kinase anchoring protein 12)
- SFTPA2 (surfactant protein A2)
- TPI1 (triosephosphate isomerase 1)
- EPHA2 (EPH receptor A2)
- DDIT4 (DNA damage inducible transcript 4)
- KLF12 (KLF transcription factor 12)
- RPLP1 (ribosomal protein lateral stalk subunit P1)
- MYO5B (myosin VB)
- EGR1 (early growth response 1)
- FUS (FUS DNA/RNA binding protein)
- EPCAM (epithelial cell adhesion molecule)
- S100A10 (S100 calcium binding protein A10)
- HNRNPH1 (heterogeneous nuclear ribonucleoprotein H1)
- RPS27A (ribosomal protein S27a)
- FAM107B (family with sequence similarity 107 member B)
- KMT2C (lysine methyltransferase 2C)
- ZFYVE28 (zinc finger FYVE-type containing 28)
- TIMP2 (TIMP metallopeptidase inhibitor 2)
- FEZ2 (fasciculation and elongation protein zeta 2)
- ITGA2 (integrin subunit alpha 2)
- RPL9 (ribosomal protein L9)
- RPS10 (ribosomal protein S10)
- ERC2 (ELKS/RAB6-interacting/CAST family member 2)
- SERPINB1 (serpin family B member 1)
- NFE2L2 (NFE2 like bZIP transcription factor 2)
- HMGA1 (high mobility group AT-hook 1)
- CLU (clusterin)
- PRDX2 (peroxiredoxin 2)
- HNRNPDL (heterogeneous nuclear ribonucleoprotein D like)
- GALNT18 (polypeptide N-acetylgalactosaminyltransferase 18)
- TUBB4B (tubulin beta 4B class IVb)
- DNAJC5 (DnaJ heat shock protein family (Hsp40) member C5)
- SLC2A1 (solute carrier family 2 member 1)
- KRT8 (keratin 8)
- LMNA (lamin A/C)
- KLK10 (kallikrein related peptidase 10)
- RPLP0 (ribosomal protein lateral stalk subunit P0)
- BHLHE40 (basic helix-loop-helix family member e40)
- IFITM3 (interferon induced transmembrane protein 3)
- PARP14 (poly(ADP-ribose) polymerase family member 14)

Decreased expression (100):
AHNAK, MBD5, PRELID2, NFAT5, RAD51B, SEC31A, CANX, ARF4, VCL, ERRFI1, NF1, TMTC2, ZNF292, SERINC5, MON2, TBC1D22A, RAB1A, SCD, EXOC4, CNOT2, COPB1, P4HB, DLG1, HNRNPA2B1, APBB2,
PIK3C2A, SBF2, TRA2A, RERE, SLC38A2, ZNF207, ZNF638, ARL5B, LCORL, ZNF654, N4BP2L2, ANK3, CDK19, ATM, GFPT1, ARID4B, JMJD1C, RBPJ, SLCO1B3, SRP54, RABGEF1, TTC3, TPM4, FDPS, HM13,
NBAS, CD2AP, NKTR, RTN3, MARCHF6, MINDY2, COPA, GOLGA4, HDAC8, CSNK1A1, IARS1, SUCO, TBC1D4, RCOR1, TMEM41B, HSPA5, KDM4C, AFF4, CTNND1, ANKHD1, ARL6IP1, SLC7A11, HMBOX1, GLG1, DSCAM,
COPB2, HNRNPD, SETD5, UBE2E2, ASNS, SLC25A36, RAD21, ANKIB1, ARIH1, CAPZA1, LRBA, ERBIN, FOXO3, CLTC, BIRC6, TAS2R14, WSB1, LMO7, APOLD1, TOP2A, FNDC3B, YME1L1, AGAP1, PNISR, PTBP3
